Set: Cytosine Alpha-Ketoglutarate Tet-Tdg Reactivation GSE106180 1
Species: Mus musculus
Database: Enrichr library RNAseq Automatic GEO Signatures Mouse
Study: GSE106180
Set type: genes differentially expressed between conditions of a GEO RNA-seq study

Up-regulated or higher (250):
2610008E11Rik, 2810039B14Rik, A330044P14RIK, Ablim3, AC132444.6, AC182748.2, AC182748.3, Acer3, Actb, Actg1, Adam12, Adam23, Adamts10, Afdn, Agrn, Akap8, Aldh1a2, Alpl, Ankle1, Ap1s3, Apbb2, Arf6, Arhgap18, Arhgap32, Arhgef16,
Arhgef9, Asns, Atp10d, Bank1, Brca2, Ca5b, Cacnb2, Calb1, Calcrl, Caps2, Casp4, Cav2, Ccdc63, Ccr2, Cd200, Cd300lg, Cdh23, Cdh5, Cdk6, Ces2b, Cflar, Clcn1, Clec14a, Cmah, Coro6,
Cpa6, Creg2, Cxcl12, Cyb5r4, Cyyr1, Dab2, Dennd2a, Dennd2c, Dock4, Dot1l, Dpp10, Dpysl2, Dynlt1c, Dysf, Eef1akmt3, Elmod2, Esam, Fam171a1, Fam78b, Fat4, Fign, Flna, Fubp1, Gimap6, Glrx2,
GM10025, Gm10118, Gm10222, Gm12879, Gm13722, Gm14391, Gm17131, Gm19087, GM20388, Gm21092, Gm21244, Gm29666, Gm37515, Gm42669, Gm42718, Gm42785, Gm42927, Gm43540, Gm43960, Gm45038, Gm4962, Gm6480, Gm7336, GM9864, Gon4l,
Gxylt2, Hacd4, Has3, Haus3, Haus8, Hddc3, Hexd, Hmcn1, Hmmr, Hsd3b2, Hypk, Il1r1, Inpp1, Ints6l, Itga6, Itgb6, Itpkb, Itpr1, Jam3, Kcnj15, Kdm5d, Kdr, Kidins220, Kitl, Lats1,
Lhfpl4, Lrrtm3, Luc7l, Magi3, Malt1, Marchf3, Mat2a, Mcam, Mdm4, Megf9, Mgat5, Mmp12, Mmrn2, Mrgprc2-ps, Mtcp1, Mterf3, Mtss1, Mtx3, Myl6, Nav1, Nav3, Nckap5, Neurl1b, Neurl3, Nmrk2,
Nopchap1, Nos2, Npffr1, Nrp1, Nrp2, Optc, Or2y7, Or51ab3, Pak2, Pcdh12, Pde4b, Pfkfb3, Pign, Pik3c2b, Pkn1, Plau, Podxl, Pot1b, Ppargc1b, Prickle2, Prickle3, Psg16, Ptprb, Ptprr, Rad18,
Rasgrf2, Rasgrp3, Rbm4, Rbm4b, Rbmx, Pan2, Reep3, Rgs3, Rnf207, RP23-296K6.1, RP24-156K15.3, Rrm1, S1pr3, Safb2, Scarb1, Scarf1, Scin, Sema7a, Sh3bgrl, Sh3gl2, Sipa1l3, Slbp, Slc28a2, Slc38a6, Slc39a10,
Slc5a3, Slc6a18, Slc7a11, Lat2, Slfn5, Smarcb1, Smpd4, Spaca6, Spata13, Srd5a3, Srsf2, Srsf5, Srsf6, Sstr3, St8sia4, Stard9, Tamalin, Tbrg4, Tcf4, Tfrc, Tia1, Tmem72, Tmppe, Tmsb4x, Tnfsf10,
Tnr, Trim7, Tspan13, Tspan18, Ttc14, Txndc11, Uba52rt, Unc5b, Usp48, Utp14b, Vegfa, Vwa1, Xpo6, Zbtb49, Zbtb8os, Zc3h7a, Zcchc4, Zcchc7, Zfp142, Zfp407, Zfp488, Zfp521, Zfp773, Zfp780b, Zfp964

Down-regulated or lower (250):
Wfs1, Erlec1, Mpc1, Klhl21, Stau1, Apobec2, Mapkapk2, Clip1, Fth1, Il10rb, Usp13, Ptcd2, Popdc3, Pomgnt2, Zdhhc5, Ube2l3, Pygm, Glul, Fhl1, Calcoco1, Chmp4c, Hint1, Ppp1r13l, Masp1, Herpud1,
Sgcg, Sorbs1, Mterf2, H1f0, Abhd4, Trim63, Abra, Tead1, Mospd1, Nnt, Cpe, Tfb2m, Cyfip2, Zpr1, Gpc1, Chchd3, Rab11fip5, Gabarapl1, Fam13a, Ranbp9, Mbnl2, Clip4, Rwdd1, Cmya5, Ctsl,
Myom2, Pitrm1, Txlnb, Tpt1, Myoz2, Smarca2, Gm6863, Tmem182, Atp6v1d, Mafk, Pdk4, Sgo2a, Ginm1, Cast, Tmem106b, Rnf114, Golga2, Slc35e1, Gabarap, Itgb5, Plin2, Bckdhb, Ybx3, Tecrl, Hbegf,
Tbx5, Mxi1, Acss1, Pank1, Pcp4l1, Nrbp1, Map3k20, 9530068E07Rik, Dag1, Tmtc1, Kcmf1, Parm1, Atf6, Fbxo32, Esrrg, Tnip1, Ndufa12, Lpl, Rsl24d1, Fhod3, Nomo1, Fitm2, Nub1, Gdi2, Txndc15,
Tmed2, Rbl2, Selenot, Fbxw11, Ckm, Bnip3, Rtraf, Nek7, Actn2, Dbt, Ppp2ca, Myl3, Cops4, Susd6, Nsun2, Lmod2, Slc9a6, Gm2058, Ehd4, Ppp2r3a, Sik3, 3425401B19Rik, Eif4b, Map2k7, Prps1,
Gapdh, 4921524J17Rik, Myom1, Pnrc1, Vezf1, Tigar, Schip1, Amz2, Prepl, Nop14, Lamp1, Pik3ca, Clu, Tlr4, Pygb, Ppp1r15a, Hdlbp, Rpl34, Klhl31, Hook1, Pygo1, Tln2, Adipor1, Snw1, Ttn,
Pip4k2c, Synpo, Kcnip2, Mrrf, Ankle2, Maged1, Alpk2, mt-Nd4l, Rps8-ps1, Sh3rf2, Myc, Kif13a, Myzap, Acadsb, Mknk2, Mrpl42, Tmem70, Gm14117, Pdhb, Hsdl2, Fnta, Kxd1, Rragd, Prkaca, Rcan2,
Slc25a11, Phf10, Tmed10, Lrrc58, Limd1, Ccn2, Cdc34, Riok3, Eef1b2, Glg1, Inpp5a, Ccpg1, Tacc2, Arhgap20, Eif3b, Iscu, Dnajc28, Yeats4, Cops2, Synpo2, Etv5, Cog6, Slc25a46, Tpm1, Sbds,
Eif1, Rab12, Hnmt, Bmi1, Mt2, Tcp11l2, Ndufa10, Slc25a34, Bcap29, Habp4, Trafd1, Gm4204, Sun2, Prxl2a, Krt222, Foxo3, Cav3, Atp6v1c1, Cpq, Clint1, Oxct1, Rpl28, Akirin2, Kat2b, Rcan1,
Ddx1, Neb, Tmod1, Cct2, Fuca2, Sord, Mtus1, R3hdm2, Phyh, Ghitm, Jmy, Tspyl1, Cdnf, Zfp268, Slco3a1, Fkbp3, Sfr1, Lpin1, Ubr2, Nedd4, Slmap, Tpi1, Cops3, Ube2h, Rabep1
